Organism: Rattus norvegicus
Source: Enrichr library DrugMatrix
Set type: genes differentially expressed in rat or human cells and tissues after a compound
Resource: https://ntp.niehs.nih.gov/drugmatrix/

Up-regulated or higher (326):
Gamt, Scp2, Spp2, Tmbim6, Erp29, HSD3B, Oxa1l, Mpst, Nedd8, Higd2a, Hspb8, Prdx4, Abhd14b, Htra1, Ubl4a, Serpina10, Dctpp1, Creld2, Bsg, Cyp2a2, Cycs, Tprg1l, Copb2, Isyna1, Pnrc2,
Bet1, SULT1C1, Glyatl2, Yipf1, Rps11, Sod1, Pgam1, Psmb7, Lamtor4, Cpt1a, Fahd1, Ostf1, Tbca, Rpl39, Amacr, Cmbl, Gadd45gip1, G0s2, Acadl, Rab11a, Cd302, Psmc1, Ndufb8, Azgp1, Golga7,
C1h11orf58, Ftcd, Isca2, Tmem14c, Slc22a7, LOC302085, Hadh, Gnpnat1, Selenop, Rexo2, Gstp1, Psme1, Slc25a3, Rps10, C4bpa, Swi5, Mrpl16, Hprt1, Slc37a4, Selenow, Cox7b, Prph, Mrps11, Prdx2, Acsl4,
Hikeshi, Cpb2, Cyp3a23-3a1, Cd14, Lrp11, Psma1, Mal2, Akr1a1, Tuba1b, Pold4, C5h1orf210, Txndc15, Csad, Hp, Ppp1cc, Tst, Cyb5a, Tmem205, Polr2i, Mgst1, Npm1, Nit2, Msrb1, Rack1, Lamtor2,
Trir, Cox7a2l, Cdo1, Psmc4, Tmem50a, Slc2a2, Adra2b, Pfkfb1, Agxt2, Ugt2b15, Gdi2, Ephx1, Vtn, Mrpl17, Ldhal1, Apoa1, Ndufa10l1, Tsku, Mat1a, Sparc, Slc10a1, Atp5po, Stmp1, Acadvl, Kynu,
Cope, Ccs, Vps25, Fgb, Gstm1, Gsta3, Echs1, Psma6, Atp5f1d, Dio1, Alb, Psmb3, Mrps25, Eif4a1, Rdh16, Cyp2c22, Rpl10a, Stbd1, Smim14, Sec11a, Sod2, Tsc22d1, Ugdh, Gnb1, Nipsnap1, C18h18orf32,
Cpn1, Spcs3, Rps20, Wfdc2, Nrep, Ttn, Tmem256, Yrdc, Mrfap1, Cisd1, Cyp2c11, Rpl32, C1qa, Fahd2a, Gchfr, Csrp1, Serpina3m, Serp1, Psmb2, Adora1, Ldhd, Manf, Dnase1l3, Sdf2l1, Tmem176a,
Stac3, Hao2, Tram1, Enpp2, Ndufa5, Ciao2a, Selenbp1, Ang, Rnls, Myd88, Ldha, Sult1b1, Hsd17b10, Hsd3b7, Grhpr, Arf5, Mbl1, Slc27a2, Atp5mc1, Rraga, Mtch2, Ran, Pgrmc1, Cmpk1, Sar1b,
Psma2, Adi1, Sigmar1, Slc16a1, Cyp3a18, Itm2c, Tmem223, Rps19, Pdia3, Pbld1, Mrpl41, Naxe, Mrpl15, Fabp7, Orm1, Gsta2, Pnp, Ypel3, Lamtor1, Pdia4, Lcat, Txnip, Bckdhb, Exosc4, Dhrs1,
Alad, LOC685548, Akr1c3, Crym, Tor1a, Cth, Sdc2, Timm13, Map2k5, Bkgd, Serpina3n, Gstt3, Rnf139, Mcee, Insig2, Rps6, Cela1, Babam2, Akr1d1, Acad8, Hspe1, Rdh10, Gnmt, Col18a1, Rarres2,
Cops9, Prdx1, Sec11c, Urah, Fkbp1a, Slc22a1, Crem, Sult1e1, Baat, Pttg1ip, Acp3, Apoe, Lypla1, Grpel1, Hoga1, Tmed2, Sdhb, Fh, Khk, Pemt, Uqcc2, Bzw1, Tmt1a, Dcxr, Nr1h3,
Fmo1, Ddx1, Tarbp2, Srsf5, Eif2s1, Slc66a2, Timm23, Mpc1, Sec22b, Pkig, Comt, Itih3, Samm50, Pmvk, Gemin6, Farsb, Kansl1l, Sult1a1, Tmem97, Ces1c, Pnpt1, Plg, Fkbp11, Serpind1, Ctsc,
Akr7a3, Apoa2, Fcna, Cfi, Trappc6a, Ndufb11, Ppa1, Prkd3, Vps29, Rpl35a, Uox, Cbr4, Rpl6, P4hb, Cpq, Shmt2, Txn1, Acadm, Acta2, Cisd3, Nubp1, A2m, Bcas2, Ywhah, Serf2

Down-regulated or lower (274):
Man1a1, Faap24, Dync1i2, Rps8, Rnase4, Notch2, Aadat, Tgoln2, Plpp3, Gne, Lhpp, Sult2a1, Lman1, Ei24, Glod5, Cyp7a1, Zfp36, Phb2, Pck1, Gbe1, Pon2, Pacc1, Scn4a, Slc25a20, Pon1,
Fetub, Popdc2, Sat2, Abi1, Fads1, Vdac3, Zbtb7a, Psmd2, Cavin3, Fads2, Glod4, Apoa5, Atp6v1c1, Galnt2, Gda, Btg2, Crb3, Sert1, Atp2b1, Ybx1, Itih4, C5l1, Thnsl2, Reep6, Nfe2l2,
Id2, Nme1, Ca3, Eef2, Ppp1r3c, Acsl1, Cyp2c6, Retsat, Arf4, Fyttd1, Cdip1, Mlycd, Inpp5b, C2, Rps17, Zc3h15-ps3, Cul3, Ube2b, Ip6k1, Nptxr, Esd, Tceal8, Avpr1a, Rab5if, Banf1,
Pcbp1, Ccl6, Mmp2, Acss2, Ibsp, Fgfr2, Inhbe, Ddx24, Prlr, Ahcy, Kctd6, Myh9, Tubb4b, Mrps35, Capn15, Tacr1, Bag3, Klf6, Clta, Fos, Med1, Mrps5, Gck, Rrbp1, LOC120102456,
Zfand6, Atp5f1a, Lamp2, Dgat2, Kmo, Tpcn1, Hspa5, Akr1c14, Apoc1, Ntmt1, Nfib, Rps3a, Mtarc2, Sptbn1, Atp5mc2, Serping1, Eci3, Uba2, Napa, Smad5, Sc5d, Atp5mc3, Cdc50a, C3, Tcp1,
Tmem135, Wbp1l, Ier2, Adtrp, Slc25a30, Ptpn11, Snw1, Mxd4, Rbp1, Gc, Osbpl9, Acox2, Pts, Cxcl12, CES5, Lrp6, Cideb, Fabp1, C9, F10, Srd5a1, Plaat3, Adora3, Stt3b, Aldh6a1,
Pgap2, Ddx6, Pgap6, Alcam, Plbd2, Secisbp2l, Srsf11, Vps51, Srrm2, Fasn, Ankrd13c, Cyp1a2, LOC120101643, Vegfa, Ppp3ca, Icam2, Qki, Acox1, Rpl12, Pecr, Tmed9, Ubl3, Dyrk2, Klf9, Cd74,
Zfhx4, Mgat3, Trappc13, Cnot8, Uqcrh, Canx, Kank1, Crat, Mag, Rnf130, UGT1A6, Mtx2, Aldh3a2, Dpys, Atp5f1c, Cyp2e1, Akap17a, Zfp36l1, Tln2, Smpd1, Marchf6, Use1, Slco2b1, Atf3, Hibadh,
Dapk1, Nudt4, Nlgn2, Hmgcs1, Msl2, Acly, C4bpb, Pyroxd2, Adh1c, Stat3, Sypl1, Hsd17b2, RGD1565157, Son, Pklr, Ccdc80, Unc5a, Ebp, Pigr, Cp, Irf2bpl, Tars1, Rbis, Cpne3, Copz1,
Plpbp, Fth1, Hrg, Cyp51, Hmgn1, Slc25a25, Cops4, Osgin1, Wbp2, Chst10, Hmga2, Glul, Enpp3, Ndufa3, Tsen34, Acaa1b, Mtdh, Gk, Msmo1, Selenoi, Fmo5, Prodh2, Perp, Abcc2, Egfr,
Ehhadh, Apcs, Icam1, Ccnt2, G6pc1, Rbbp7, Nr1h4, Fmo3, Hsd17b6, Nsdhl, F5, Hnrnpm, Jun, Syvn1, Arhgef3, Pabir1, Hspa8, Cdh1, Pgrmc2, Pxmp2, Dpp4, Ece1, Cxxc5, Ndufb10

Gene list: Rofecoxib-3 mg/kg in Corn Oil-Rat-Liver-3d
